Gene set: PMID:20976225, PMID:19228925] NK-specific Genes PMID15789058,
Species: Mus musculus
Database: Enrichr library HDSigDB Mouse 2021
Study: PMID:20976225, PMID:19228925, PMID:15789058
Set type: gene signatures collected for Huntington's disease research
Resource: https://www.hdinhd.org/

Genes (55):
- Adamts1 (ADAM metallopeptidase with thrombospondin type 1 motif 1)
- Adgrg1 (adhesion G protein-coupled receptor G1)
- Ark2c (arkadia (RNF111) C-terminal like ring finger ubiquitin ligase 2C)
- Ascl2 (achaete-scute family bHLH transcription factor 2)
- B3gat1 (beta-1,3-glucuronyltransferase 1)
- Bnc2 (basonuclin zinc finger protein 2)
- Ccl3 (C-C motif chemokine ligand 3)
- Ccl4 (C-C motif chemokine ligand 4)
- Cd160 (CD160 antigen)
- Cd247 (CD247 antigen)
- Chst12 (carbohydrate sulfotransferase 12)
- Clic3 (chloride intracellular channel 3)
- Cmklr1 (chemerin chemokine-like receptor 1)
- Col13a1 (collagen, type XIII, alpha 1)
- Colq (collagen like tail subunit of asymmetric acetylcholinesterase)
- Cx3cr1 (C-X3-C motif chemokine receptor 1)
- Fez1 (fasciculation and elongation protein zeta 1)
- Gk5 (glycerol kinase 5)
- Gzmn (granzyme N)
- Hopx (HOP homeobox)
- Igfbp7 (insulin-like growth factor binding protein 7)
- Il12rb2 (interleukin 12 receptor, beta 2)
- Il2rb (interleukin 2 receptor, beta chain)
- Ivns1abp (influenza virus NS1A binding protein)
- Kir3dl1 (killer cell immunoglobulin-like receptor, three domains, long cytoplasmic tail, 1)
- Klrb1b (killer cell lectin-like receptor subfamily B member 1B)
- Klrc1 (killer cell lectin-like receptor subfamily C, member 1)
- Klrc2 (killer cell lectin-like receptor subfamily C, member 2)
- Klrd1 (killer cell lectin-like receptor, subfamily D, member 1)
- Ldb2 (LIM domain binding 2)
- Lim2 (lens intrinsic membrane protein 2)
- Lingo2 (leucine rich repeat and Ig domain containing 2)
- Myom2 (myomesin 2)
- Ncam1 (neural cell adhesion molecule 1)
- Ncr1 (natural cytotoxicity triggering receptor 1)
- Nmur1 (neuromedin U receptor 1)
- Osbpl5 (oxysterol binding protein-like 5)
- Pdgfd (platelet-derived growth factor, D polypeptide)
- Pdgfrb (platelet derived growth factor receptor, beta polypeptide)
- Pdzd4 (PDZ domain containing 4)
- Plekhf1 (pleckstrin homology and FYVE domain containing 1)
- Prf1 (perforin 1 (pore forming protein))
- Prss23 (serine protease 23)
- Ptgdr (prostaglandin D receptor)
- Ptgds (prostaglandin D2 synthase (brain))
- S1pr5 (sphingosine-1-phosphate receptor 5)
- Sgsm1 (small G protein signaling modulator 1)
- Spon2 (spondin 2, extracellular matrix protein)
- Sptssb (serine palmitoyltransferase, small subunit B)
- Tgfbr1 (transforming growth factor, beta receptor I)
- Tktl1 (transketolase-like 1)
- Tspoap1 (TSPO associated protein 1)
- Ttc38 (tetratricopeptide repeat domain 38)
- Ypel1 (yippee like 1)
- Zbtb16 (zinc finger and BTB domain containing 16)
